CRCGN014_HEPG2_24H:M16
Homo sapiens, Harmonizome dataset Carcinogenome Chemical Perturbation Carcinogenicity Signatures

coumophos 19.85 um perturbation at 24 h in HEPG2 (Carcinogenome)

Set type: small molecule perturbation
Association: gene-small molecule perturbation associations by differential expression of gene following small molecule perturbation
Measurement: gene expression by L1000 assay

Increased expression (25):
- LCN2 (lipocalin 2)
- UBQLN2 (ubiquilin 2)
- ABCC5 (ATP binding cassette subfamily C member 5)
- STK10 (serine/threonine kinase 10)
- P4HTM (prolyl 4-hydroxylase, transmembrane)
- EIF4EBP1 (eukaryotic translation initiation factor 4E binding protein 1)
- CDC45 (cell division cycle 45)
- GPATCH8 (G-patch domain containing 8)
- DENND2D (DENN domain containing 2D)
- DCUN1D4 (defective in cullin neddylation 1 domain containing 4)
- GSTZ1 (glutathione S-transferase zeta 1)
- PRKCH (protein kinase C eta)
- ZFP36 (ZFP36 zinc finger CCCH-type)
- UBE2L6 (ubiquitin conjugating enzyme E2 L6)
- MTHFD2 (methylenetetrahydrofolate dehydrogenase (NADP+ dependent) 2, methenyltetrahydrofolate cyclohydrolase)
- IKZF1 (IKAROS family zinc finger 1)
- DDIT4 (DNA damage inducible transcript 4)
- CHMP6 (charged multivesicular body protein 6)
- SLC75A1 (solute carrier family 75 member 1)
- CYCS (cytochrome c, somatic)
- FUT1 (fucosyltransferase 1 (H blood group))
- SOCS2 (suppressor of cytokine signaling 2)
- RFNG (RFNG O-fucosylpeptide 3-beta-N-acetylglucosaminyltransferase)
- LOC122526780 (uncharacterized LOC122526780)
- PSIP1 (PC4 and SRSF1 interacting protein 1)

Decreased expression (18):
- LDHD (lactate dehydrogenase D)
- ZNF586 (zinc finger protein 586)
- RPIA (ribose 5-phosphate isomerase A)
- NGRN (neugrin, neurite outgrowth associated)
- PCCB (propionyl-CoA carboxylase subunit beta)
- GOLT1B (golgi transport 1B)
- ST6GALNAC2 (ST6 N-acetylgalactosaminide alpha-2,6-sialyltransferase 2)
- PLEKHJ1 (pleckstrin homology domain containing J1)
- CNDP2 (carnosine dipeptidase 2)
- TLR4 (toll like receptor 4)
- FAIM (Fas apoptotic inhibitory molecule)
- CDC25B (cell division cycle 25B)
- MELK (maternal embryonic leucine zipper kinase)
- SPAG4 (sperm associated antigen 4)
- OXA1L (OXA1L mitochondrial inner membrane insertase)
- G3BP1 (G3BP stress granule assembly factor 1)
- BUB1B (BUB1 mitotic checkpoint serine/threonine kinase B)
- ZW10 (zw10 kinetochore protein)
